MK-1775
Homo sapiens, Enrichr library Proteomics Drug Atlas 2023

Set type: proteins whose abundance changes after treatment with a compound
Resource: https://www.nature.com/articles/s41587-022-01539-0

Up-regulated or higher (146):
- ADAMTS7 (ADAM metallopeptidase with thrombospondin type 1 motif 7)
- ADIRF (adipogenesis regulatory factor)
- AGRN (agrin)
- AHNAK2 (AHNAK nucleoprotein 2)
- AKT1S1 (AKT1 substrate 1)
- ALK (ALK receptor tyrosine kinase)
- ANKRD2 (ankyrin repeat domain 2)
- APOE (apolipoprotein E)
- ARID5B (AT-rich interaction domain 5B)
- ATF3 (activating transcription factor 3)
- ATP2A1 (ATPase sarcoplasmic/endoplasmic reticulum Ca2+ transporting 1)
- BBS1 (Bardet-Biedl syndrome 1)
- BLOC1S5 (biogenesis of lysosomal organelles complex 1 subunit 5)
- BPGM (bisphosphoglycerate mutase)
- C1QTNF3 (C1q and TNF related 3)
- C4BPA (complement component 4 binding protein alpha)
- CBFA2T2 (CBFA2/RUNX1 partner transcriptional co-repressor 2)
- CCDC158 (coiled-coil domain containing 158)
- CCDC66 (coiled-coil domain containing 66)
- CCN2 (cellular communication network factor 2)
- CCN3 (cellular communication network factor 3)
- CCS (copper chaperone for superoxide dismutase)
- CDKN1A (cyclin dependent kinase inhibitor 1A)
- CES3 (carboxylesterase 3)
- CLSTN3 (calsyntenin 3)
- CLTA (clathrin light chain A)
- CLU (clusterin)
- CMPK2 (cytidine/uridine monophosphate kinase 2)
- CNPY2 (canopy FGF signaling regulator 2)
- COL6A3 (collagen type VI alpha 3 chain)
- CORO2B (coronin 2B)
- CRABP2 (cellular retinoic acid binding protein 2)
- CSNK1G2 (casein kinase 1 gamma 2)
- CSNK1G3 (casein kinase 1 gamma 3)
- CYB5A (cytochrome b5 type A)
- DBI (diazepam binding inhibitor, acyl-CoA binding protein)
- DDB2 (damage specific DNA binding protein 2)
- DHRS2 (dehydrogenase/reductase 2)
- DUSP14 (dual specificity phosphatase 14)
- DXO (decapping exoribonuclease)
- EPN3 (epsin 3)
- F5 (coagulation factor V)
- FARP2 (FERM, ARH/RhoGEF and pleckstrin domain protein 2)
- FAS (Fas cell surface death receptor)
- FBXL20 (F-box and leucine rich repeat protein 20)
- FDXR (ferredoxin reductase)
- FGFBP1 (fibroblast growth factor binding protein 1)
- FN1 (fibronectin 1)
- FOSB (FosB proto-oncogene, AP-1 transcription factor subunit)
- FTL (ferritin light chain)
- GALT (galactose-1-phosphate uridylyltransferase)
- GDF15 (growth differentiation factor 15)
- GLRX (glutaredoxin)
- GM2A (ganglioside GM2 activator)
- GPN3 (GPN-loop GTPase 3)
- H1-0 (H1.0 linker histone)
- HBA1 (hemoglobin subunit alpha 1)
- IFI30 (IFI30 lysosomal thiol reductase)
- IGFBP2 (insulin like growth factor binding protein 2)
- IGFBP6 (insulin like growth factor binding protein 6)
- INPP5J (inositol polyphosphate-5-phosphatase J)
- IQCB1 (IQ motif containing B1)
- IRF3 (interferon regulatory factor 3)
- KANK3 (KN motif and ankyrin repeat domains 3)
- KIF20A (kinesin family member 20A)
- KSR2 (kinase suppressor of ras 2)
- LCP1 (lymphocyte cytosolic protein 1)
- LGALS1 (galectin 1)
- LGALS3 (galectin 3)
- LGALSL (galectin like)
- LIPT2 (lipoyl(octanoyl) transferase 2)
- LRP1 (LDL receptor related protein 1)
- LTBP3 (latent transforming growth factor beta binding protein 3)
- MDM2 (MDM2 proto-oncogene)
- METTL25 (methyltransferase like 25)
- MID2 (midline 2)
- MYH7 (myosin heavy chain 7)
- MYL3 (myosin light chain 3)
- NDRG2 (NDRG family member 2)
- NDUFA11 (NADH:ubiquinone oxidoreductase subunit A11)
- NIPSNAP3A (nipsnap homolog 3A)
- NR4A1 (nuclear receptor subfamily 4 group A member 1)
- NTAN1 (N-terminal asparagine amidase)
- NUDT18 (nudix hydrolase 18)
- OMA1 (OMA1 zinc metallopeptidase)
- OPTN (optineurin)
- ORC1 (origin recognition complex subunit 1)
- PCLO (piccolo presynaptic cytomatrix protein)
- PEX19 (peroxisomal biogenesis factor 19)
- PHLDA3 (pleckstrin homology like domain family A member 3)
- PIGH (phosphatidylinositol glycan anchor biosynthesis class H)
- PLCD1 (phospholipase C delta 1)
- PML (PML nuclear body scaffold)
- POF1B (POF1B actin binding protein)
- PPM1D (protein phosphatase, Mg2+/Mn2+ dependent 1D)
- PPP2CA (protein phosphatase 2 catalytic subunit alpha)
- PREX1 (phosphatidylinositol-3,4,5-trisphosphate dependent Rac exchange factor 1)
- PRG4 (proteoglycan 4)
- PRXL2A (peroxiredoxin like 2A)
- PSMC1 (proteasome 26S subunit, ATPase 1)
- QSOX1 (quiescin sulfhydryl oxidase 1)
- RAB40C (RAB40C, member RAS oncogene family)
- RHOD (ras homolog family member D)
- RNASE4 (ribonuclease A family member 4)
- RNF146 (ring finger protein 146)
- RPL26 (ribosomal protein L26)
- S100A14 (S100 calcium binding protein A14)
- S100A2 (S100 calcium binding protein A2)
- S100A4 (S100 calcium binding protein A4)
- S100A5 (S100 calcium binding protein A5)
- SAXO6 (stabilizer of axonemal microtubules 6)
- SERAC1 (serine active site containing 1)
- SERPINB5 (serpin family B member 5)
- SERPINE1 (serpin family E member 1)
- SGO2 (shugoshin 2)
- SGSH (N-sulfoglucosamine sulfohydrolase)
- SLC17A5 (solute carrier family 17 member 5)
- SNAPIN (SNAP associated protein)
- SNCG (synuclein gamma)
- SULF2 (sulfatase 2)
- SYN1 (synapsin I)
- SYNPO (synaptopodin)
- SYTL1 (synaptotagmin like 1)
- TAF11 (TATA-box binding protein associated factor 11)
- TDG (thymine DNA glycosylase)
- THBS1 (thrombospondin 1)
- TIGAR (TP53 induced glycolysis regulatory phosphatase)
- TM7SF2 (transmembrane 7 superfamily member 2)
- TMEM248 (transmembrane protein 248)
- TMEM63A (transmembrane protein 63A)
- TNFRSF10B (TNF receptor superfamily member 10b)
- TP53 (tumor protein p53)
- TP53I3 (tumor protein p53 inducible protein 3)
- TRIAP1 (TP53 regulated inhibitor of apoptosis 1)
- TRIML2 (tripartite motif family like 2)
- TSPYL2 (TSPY like 2)
- TYMP (thymidine phosphorylase)
- UNC5B (unc-5 netrin receptor B)
- VASN (vasorin)
- VIM (vimentin)
- VTN (vitronectin)
- WARS2 (tryptophanyl tRNA synthetase 2, mitochondrial)
- XIRP1 (xin actin binding repeat containing 1)
- YDJC (YdjC chitooligosaccharide deacetylase homolog)
- ZDHHC2 (zDHHC palmitoyltransferase 2)
- ZNF175 (zinc finger protein 175)

Down-regulated or lower (142):
- AKNA (AT-hook transcription factor)
- ALKBH5 (alkB homolog 5, RNA demethylase)
- ALMS1 (ALMS1 centrosome and basal body associated protein)
- ANKLE1 (ankyrin repeat and LEM domain containing 1)
- ARHGEF6 (Rac/Cdc42 guanine nucleotide exchange factor 6)
- ASF1B (anti-silencing function 1B histone chaperone)
- ATAD2 (ATPase family AAA domain containing 2)
- ATAD2B (ATPase family AAA domain containing 2B)
- ATXN1L (ataxin 1 like)
- B4GALNT1 (beta-1,4-N-acetyl-galactosaminyltransferase 1)
- BCAR3 (BCAR3 adaptor protein, NSP family member)
- BRIP1 (BRCA1 interacting DNA helicase 1)
- CA3 (carbonic anhydrase 3)
- CBX2 (chromobox 2)
- CCDC150 (coiled-coil domain containing 150)
- CCDC9 (coiled-coil domain containing 9)
- CCNA1 (cyclin A1)
- CCNA2 (cyclin A2)
- CCNE1 (cyclin E1)
- CCNE2 (cyclin E2)
- CCNF (cyclin F)
- CDC25B (cell division cycle 25B)
- CDC42SE2 (CDC42 small effector 2)
- CDCA5 (cell division cycle associated 5)
- CDCA7 (cell division cycle associated 7)
- CDCA7L (cell division cycle associated 7 like)
- CENPU (centromere protein U)
- CEP78 (centrosomal protein 78)
- CHEK1 (checkpoint kinase 1)
- CHRNA5 (cholinergic receptor nicotinic alpha 5 subunit)
- CLSPN (claspin)
- CYBA (cytochrome b-245 alpha chain)
- DIAPH3 (diaphanous related formin 3)
- DNA2 (DNA replication helicase/nuclease 2)
- DNAJC24 (DnaJ heat shock protein family (Hsp40) member C24)
- DONSON (DNA replication fork stabilization factor DONSON)
- DUSP5 (dual specificity phosphatase 5)
- E2F1 (E2F transcription factor 1)
- E2F2 (E2F transcription factor 2)
- E2F7 (E2F transcription factor 7)
- E2F8 (E2F transcription factor 8)
- ESCO2 (establishment of sister chromatid cohesion N-acetyltransferase 2)
- EXO1 (exonuclease 1)
- FAM111A (FAM111 trypsin like peptidase A)
- FAM111B (FAM111 trypsin like peptidase B)
- FAM133B (family with sequence similarity 133 member B)
- FANCM (FA complementation group M)
- FBXO5 (F-box protein 5)
- FCHO1 (FCH and mu domain containing endocytic adaptor 1)
- FGD6 (FYVE, RhoGEF and PH domain containing 6)
- FOXM1 (forkhead box M1)
- FYTTD1 (forty-two-three domain containing 1)
- GATA6 (GATA binding protein 6)
- GJC1 (gap junction protein gamma 1)
- GMNN (geminin DNA replication inhibitor)
- GPT2 (glutamic--pyruvic transaminase 2)
- HELLS (helicase, lymphoid specific)
- JADE1 (jade family PHD finger 1)
- KATNBL1 (katanin regulatory subunit B1 like 1)
- KCTD2 (potassium channel tetramerization domain containing 2)
- KIF15 (kinesin family member 15)
- KIF22 (kinesin family member 22)
- KLF16 (KLF transcription factor 16)
- KLHL15 (kelch like family member 15)
- LRP12 (LDL receptor related protein 12)
- LRR1 (leucine rich repeat protein 1)
- LZTS1 (leucine zipper tumor suppressor 1)
- MANEAL (mannosidase endo-alpha like)
- MCM10 (minichromosome maintenance 10 replication initiation factor)
- MCRIP2 (MAPK regulated corepressor interacting protein 2)
- MELK (maternal embryonic leucine zipper kinase)
- MKI67 (marker of proliferation Ki-67)
- MLPH (melanophilin)
- MPHOSPH9 (M-phase phosphoprotein 9)
- MYBL2 (MYB proto-oncogene like 2)
- NECTIN1 (nectin cell adhesion molecule 1)
- NEIL3 (nei like DNA glycosylase 3)
- NFIL3 (nuclear factor, interleukin 3 regulated)
- NIBAN1 (niban apoptosis regulator 1)
- NMU (neuromedin U)
- NRBP2 (nuclear receptor binding protein 2)
- OBSL1 (obscurin like cytoskeletal adaptor 1)
- ORC6 (origin recognition complex subunit 6)
- OSGIN2 (oxidative stress induced growth inhibitor family member 2)
- PCLAF (PCNA clamp associated factor)
- PHF13 (PHD finger protein 13)
- PHLDA2 (pleckstrin homology like domain family A member 2)
- PIGX (phosphatidylinositol glycan anchor biosynthesis class X)
- PLK4 (polo like kinase 4)
- PRELID1 (PRELI domain containing 1)
- PRKCH (protein kinase C eta)
- PRSS8 (serine protease 8)
- RABEP2 (rabaptin, RAB GTPase binding effector protein 2)
- RAD51 (RAD51 recombinase)
- RAD51AP1 (RAD51 associated protein 1)
- RAD54B (RAD54 homolog B)
- RADX (RPA1 related single stranded DNA binding protein, X-linked)
- RASSF8 (Ras association domain family member 8)
- RFLNB (refilin B)
- RFWD3 (ring finger and WD repeat domain 3)
- RGPD5 (RANBP2 like and GRIP domain containing 5)
- RGPD8 (RANBP2 like and GRIP domain containing 8)
- RMI2 (RecQ mediated genome instability 2)
- RNF111 (ring finger protein 111)
- RNF115 (ring finger protein 115)
- RNF166 (ring finger protein 166)
- RNF168 (ring finger protein 168)
- RRM2 (ribonucleotide reductase regulatory subunit M2)
- SCARA3 (scavenger receptor class A member 3)
- SCD (stearoyl-CoA desaturase)
- SENP1 (SUMO specific peptidase 1)
- SIMC1 (SUMO interacting motifs containing 1)
- SKA1 (spindle and kinetochore associated complex subunit 1)
- SKA3 (spindle and kinetochore associated complex subunit 3)
- SKP2 (S-phase kinase associated protein 2)
- SLBP (stem-loop histone mRNA binding protein)
- SLC11A2 (solute carrier family 11 member 2)
- SLC25A28 (solute carrier family 25 member 28)
- SLC4A11 (solute carrier family 4 member 11)
- SNX8 (sorting nexin 8)
- TACC1 (transforming acidic coiled-coil containing protein 1)
- TATDN2 (TatD DNase domain containing 2)
- TCEANC2 (transcription elongation factor A N-terminal and central domain containing 2)
- TCF3 (transcription factor 3)
- TIGD5 (tigger transposable element derived 5)
- TIPE1 (TNF alpha induced protein 8 like 1)
- TNFAIP1 (TNF alpha induced protein 1)
- TP73 (tumor protein p73)
- TRAF5 (TNF receptor associated factor 5)
- TTLL4 (tubulin tyrosine ligase like 4)
- UNG (uracil DNA glycosylase)
- USB1 (U6 snRNA biogenesis phosphodiesterase 1)
- USP1 (ubiquitin specific peptidase 1)
- USP37 (ubiquitin specific peptidase 37)
- WDR76 (WD repeat domain 76)
- ZBTB43 (zinc finger and BTB domain containing 43)
- ZFP36L1 (ZFP36 like 1 zinc finger CCCH-type)
- ZFP62 (ZFP62 zinc finger protein)
- ZIC5 (Zic family zinc finger 5)
- ZNF280B (zinc finger protein 280B)
- ZNF407 (zinc finger protein 407)
- ZNF711 (ZFX family zinc finger ZNF711)
